Gene list: LJP006 HCC515 24H-nintedanib-1.11
Species: Homo sapiens
Database: Enrichr library LINCS L1000 Chem Pert
Set type: genes differentially expressed after treatment with a drug or compound
Resource: https://clue.io/

Up-regulated or higher (46):
ADO ALDOC APOA2 ARG2 BEX1 BEX3 BEX4 C6orf62 CAPN3 CAST CHMP6 CP CRYAB CUEDC2 DHCR24 ENPP1 EPHX1 FAM8A1 FGG FKBP1B FUCA1 GSTM3 GSTT1 IFI6 KRT13
LAPTM4B LGR5 MLLT11 MXI1 NQO1 PLCB4 PLPP1 PPBP PTPRN2 RPS11 SAT1 SLC47A1 SLC4A4 SLC7A11 STXBP1 SYT1 TCIM TF TUBA1A UCHL1 VEGFA

Down-regulated or lower (37):
PODXL, GALNT3, PTBP3, KLF4, TLR4, F13A1, RFC2, THBS2, CALML5, LMNB1, DCN, SCYL3, AEBP1, TSPAN12, HOXB7, INAVA, HMGCS2, FOSL1, CXCL11, MAP7, MELK, KCTD12, MYO10, TMEM158, GINS2,
IGL, ZFPM2, FBXO21, HLA-DRA, JCHAIN, CAV2, GATM, PRKAR2B, ADRB2, CXCL10, MAP2K3, SPINK2
